# CPC002 HCC515 24H-iodophenpropit dihydrobromide-10.0

Organism: Homo sapiens
Source: Enrichr library LINCS L1000 Chem Pert
Set type: genes differentially expressed after treatment with a drug or compound
Resource: https://clue.io/

Up-regulated or higher (116):
DNAJA2, ERAL1, CYP1A2, NBR1, PLXDC1, EPOR, LSM14A, NKAPD1, RFPL2, ADCY3, RAD54L2, RNH1, CRTC1, SLC38A6, MAP2K2, CD68, CPD, ABCA4, KANSL1L, CFH, PSMA7, BBIP1, DBI, ITCH, EMX1,
SERPINB3, ASCL1, TANK, RFX1, DSG2, GRWD1, RGS5, XK, CA4, PPP1R14D, MTMR7, EPAS1, GTF2H3, CEBPD, CAPRIN1, ADAMTS8, CLN5, CACYBP, SRGN, PRX, APOBEC3A, GNB5, CACNA1G, AASS, HRH3,
PLP1, SMARCA4, HCK, PLS3, C2orf68, CACNA1D, BIRC2, MEIS3P1, GRN, COLGALT2, PLXNA1, PLCE1, CGREF1, CCDC144A, GADD45B, GRIK1, EI24, AMDHD2, CRYGC, DSP, PDE6G, AGPAT2, ATP2C1, SLC3A2, LST1,
FERMT2, MISP, ACVR1, WASHC3, GHR, ANK2, MAMLD1, GBE1, GPR37, WIPF2, ARID1A, PPP1R17, ZNF500, DPYSL4, RAD50, NOL3, RASGRF1, PLS1, GNG5, CEP76, HSPH1, SLC25A4, ENTREP3, AKAP13, CUL5,
CLIC1, POLD4, AK2, EFCAB11, SPINK2, BEX4, HDAC6, GLRX, CALD1, B4GALT1, NCR3, CEP164, POU5F1P4, CHRDL1, KLHL27, SQLE

Down-regulated or lower (57):
PTPRC RARB MEAK7 AVEN GFI1B CCT6B ICAM1 IFT74 PPIA AKR1C3 CACNG2 NENF EED H2AC8 HSPG2 ISG20 PTPN21 GUCY1A2 BCKDK CIAO3 PIGH RGS9 ALOX12 BCL10 H2AC4
GARNL3 UBE3C GPX7 NOLC1 DAXX TOR1A NR2E3 SYTL2 SATB1 CDHR5 BCL6 DPAGT1 SH3BP5 AMH CBS HHLA1 TIMM17B ADGRE3 CDC14A GTF2A1 IPO9 ANKRD12 CALU ALDH18A1 ABHD2
BCLAF1 KDELR2 IFT122 AURKA GAS7 DUSP3 H2AC6
